CPC006 SKMEL1 6H-b675700.cdx-0.04
Homo sapiens, Enrichr library LINCS L1000 Chem Pert

Set type: genes differentially expressed after treatment with a drug or compound
Resource: https://clue.io/

Up-regulated or higher (55):
ACADL, ADGRB1, ADH5, AKAP13, AKR1C1, ARFIP1, ARHGAP26, ARHGAP35, ARHGEF2, ARPC2, ARTN, ATRX, ATXN7L1, BAHD1, BCL2A1, BSPRY, C5, CAPRIN1, CD86, CLPP, CREBL2, CSNK1A1, DICER1, DMAC2, DR1,
DSG2, DSP, EDA, EPB41L1, EPHA7, ERG, GAPDH, GOSR1, HSP90B1, HSPH1, ITGB5, ITGB6, KLK13, L1CAM, MELK, MMP1, MPC2, NREP, PATJ, PHGDH, PPP2R5A, PTK2B, RAB27A, SLC25A14, SPEN,
TBP, TOMM70, XK, ZNF586, ZNF79

Down-regulated or lower (83):
ABCD3, ACAA2, ANAPC13, ANAPC5, ANK2, AP2B1, APMAP, APOBEC3G, ARHGAP33, ARHGAP35, ASAP2, ATXN10, BAD, CCT8L2, CD47, CD55, CD63, CDC14B, CDC27, COMMD4, COPE, COX7A2, CTNNA1, CUL9, DDR1,
DDR2, DKFZP434A062, DNM1L, DUSP7, ECPAS, EN1, ENPP1, FGA, FZD8, GJB3, GMFB, GPRASP3, GRK3, GRM5, GZMK, HLA-DRA, HSPA13, HUS1, IL15, IL6ST, ITGA2B, JPT2, KCND3, KCNK5, KCNK7,
KIAA0319L, LIMCH1, LOC100508797, MOCS2, MTMR7, NPAS2, NPHS1, NPR2, OR10J1, PGGT1B, PHKA1, PIK3CA, PPIA, PPP1CA, PRAMEF11, PREPL, PRKCI, PTPN21, RPN1, SMYD3, SUV39H1, SYNRG, TAF6, TALDO1, TANC2,
TMEM230, TRAM2, TRIB1, USP6NL, ZC3H7B, ZNF768, ZNF821, ZNF83
